BRD-K64052750_gefitinib_BT20_3_h_0.04_um
Homo sapiens, Harmonizome dataset LINCS L1000 CMAP Signatures of Differentially Expressed Genes for Small Molecules

Set type: small molecule perturbation
Association: gene-small molecule associations by differential expression of gene following small molecule perturbation
Measurement: gene expression by L1000 assay

Increased expression (12):
1060P11.3 C4BPA CAP2 CXCL12 IGL ITM2A NPY1R PCLAF PSD3 S100A8 SLPI TSPAN13

Decreased expression (38):
MAFF SORL1 IGF2BP3 ASCL1 SPRED2 SOX9 EIF5A ID4 DUSP4 ITGA6 MX2 DUSP5 SEL1L3 PHLDA1 KANK1 FZD5 LGR5 EGR1 ALDH1A1 CCND1 NFE2L3 MAPK13 FZD7 AKAP12 GPX2
AZGP1 ZFP36 CXCL8 EIF4A1 TACSTD2 FOSL1 MAP7 GSDME MTCL1 RNF128 IER3 RBP1 HOXA10
